Rt study qpcr primers used, PMC6598745 (Table3)
Homo sapiens, Enrichr library Table Mining of CRISPR Studies

Study: PMC6598745
Set type: hits from tables of published CRISPR screens

Genes (11):
- ZIC1 (Zic family zinc finger 1)
- AXIN2 (axin 2)
- PAX7 (paired box 7)
- FOXD3 (forkhead box D3)
- TFAP2A (transcription factor AP-2 alpha)
- PAX3 (paired box 3)
- SOX10 (SRY-box transcription factor 10)
- SNAI2 (snail family transcriptional repressor 2)
- SOX2 (SRY-box transcription factor 2)
- MSX1 (msh homeobox 1)
- SIX1 (SIX homeobox 1)
